Gene set: CPC007 A375 24H-ncgc00183691-01-10.0
Species: Homo sapiens
Database: Enrichr library LINCS L1000 Chem Pert
Set type: genes differentially expressed after treatment with a drug or compound
Resource: https://clue.io/

Up-regulated or higher (116):
- ADAM28 (ADAM metallopeptidase domain 28)
- ADAMTS7 (ADAM metallopeptidase with thrombospondin type 1 motif 7)
- ADCY2 (adenylate cyclase 2)
- AKR1B1 (aldo-keto reductase family 1 member B)
- AKT1 (AKT serine/threonine kinase 1)
- ALDH7A1 (aldehyde dehydrogenase 7 family member A1)
- ANP32A (acidic nuclear phosphoprotein 32 family member A)
- APOE (apolipoprotein E)
- AQP1 (aquaporin 1 (Colton blood group))
- ARHGEF3 (Rho guanine nucleotide exchange factor 3)
- ASAP2 (ArfGAP with SH3 domain, ankyrin repeat and PH domain 2)
- ASRGL1 (asparaginase and isoaspartyl peptidase 1)
- ATP11A (ATPase phospholipid transporting 11A)
- ATP2B1 (ATPase plasma membrane Ca2+ transporting 1)
- ATP5PO (ATP synthase peripheral stalk subunit OSCP)
- ATP6V1F (ATPase H+ transporting V1 subunit F)
- BRD3OS (BRD3 opposite strand)
- BTF3P11 (basic transcription factor 3 pseudogene 11)
- BTN2A1 (butyrophilin subfamily 2 member A1)
- BTN3A2 (butyrophilin subfamily 3 member A2)
- C2CD5 (C2 calcium dependent domain containing 5)
- C5 (complement C5)
- CALU (calumenin)
- CAP2 (cyclase associated actin cytoskeleton regulatory protein 2)
- CAPN10 (calpain 10)
- CARHSP1 (calcium regulated heat stable protein 1)
- CBLL1 (Cbl proto-oncogene like 1)
- CCL25 (C-C motif chemokine ligand 25)
- CCND1 (cyclin D1)
- CDC14A (cell division cycle 14A)
- CDH3 (cadherin 3)
- CDKN2D (cyclin dependent kinase inhibitor 2D)
- CENPS (centromere protein S)
- CEP72 (centrosomal protein 72)
- CEP76 (centrosomal protein 76)
- CEP83 (centrosomal protein 83)
- CHD8 (chromodomain helicase DNA binding protein 8)
- CNTN2 (contactin 2)
- CPD (carboxypeptidase D)
- CTBP2 (C-terminal binding protein 2)
- DAPK1 (death associated protein kinase 1)
- DBH (dopamine beta-hydroxylase)
- DCAF10 (DDB1 and CUL4 associated factor 10)
- DCAF11 (DDB1 and CUL4 associated factor 11)
- DTNA (dystrobrevin alpha)
- DTX2 (deltex E3 ubiquitin ligase 2)
- DUSP6 (dual specificity phosphatase 6)
- DYNC1LI2 (dynein cytoplasmic 1 light intermediate chain 2)
- EDA (ectodysplasin A)
- EFCAB11 (EF-hand calcium binding domain 11)
- EPAS1 (endothelial PAS domain protein 1)
- EPOR (erythropoietin receptor)
- EXTL1 (exostosin like glycosyltransferase 1)
- FAM13B (family with sequence similarity 13 member B)
- FPGS (folylpolyglutamate synthase)
- FZD1 (frizzled class receptor 1)
- GAL3ST1 (galactose-3-O-sulfotransferase 1)
- GAPVD1 (GTPase activating protein and VPS9 domains 1)
- GJB3 (gap junction protein beta 3)
- GREM2 (gremlin 2, DAN family BMP antagonist)
- GRIN1 (glutamate ionotropic receptor NMDA type subunit 1)
- GZMA (granzyme A)
- H2BC8 (H2B clustered histone 8)
- HAVCR1 (hepatitis A virus cellular receptor 1)
- HCRTR2 (hypocretin receptor 2)
- HDAC1 (histone deacetylase 1)
- HLF (HLF transcription factor, PAR bZIP family member)
- HNRNPAB (heterogeneous nuclear ribonucleoprotein A/B)
- HSD17B11 (hydroxysteroid 17-beta dehydrogenase 11)
- IL16 (interleukin 16)
- ITGB5 (integrin subunit beta 5)
- ITPR1 (inositol 1,4,5-trisphosphate receptor type 1)
- JPT2 (Jupiter microtubule associated homolog 2)
- MAGOHB (mago homolog B, exon junction complex subunit)
- MNAT1 (MNAT1 component of CDK activating kinase)
- MTERF3 (mitochondrial transcription termination factor 3)
- NOSIP (nitric oxide synthase interacting protein)
- NR0B1 (nuclear receptor subfamily 0 group B member 1)
- NR0B2 (nuclear receptor subfamily 0 group B member 2)
- OGFRL1 (opioid growth factor receptor like 1)
- PAX4 (paired box 4)
- PGGT1B (protein geranylgeranyltransferase type I subunit beta)
- PLCE1 (phospholipase C epsilon 1)
- POLR1HASP (POLR1H antisense, pseudogene)
- PPFIBP2 (PPFIB scaffold protein 2)
- PPIA (peptidylprolyl isomerase A)
- PPP1CC (protein phosphatase 1 catalytic subunit gamma)
- PPP2R5D (protein phosphatase 2 regulatory subunit B'delta)
- RPAIN (RPA interacting protein)
- SLC27A3 (solute carrier family 27 member 3)
- SMC1A (structural maintenance of chromosomes 1A)
- SMNDC1 (survival motor neuron domain containing 1)
- TANC2 (tetratricopeptide repeat, ankyrin repeat and coiled-coil containing 2)
- TAX1BP1 (Tax1 binding protein 1)
- TCERG1 (transcription elongation regulator 1)
- TCF21 (transcription factor 21)
- TGM3 (transglutaminase 3)
- UFM1 (ubiquitin fold modifier 1)
- URI1 (URI1 prefoldin like chaperone)
- ZNF512B (zinc finger protein 512B)
- ZNF783 (zinc finger protein 783)
- ZNF787 (zinc finger protein 787)
- ZNF79 (zinc finger protein 79)
- ZNF839 (zinc finger protein 839)
- ZNHIT1 (zinc finger HIT-type containing 1)
- ZNHIT2 (zinc finger HIT-type containing 2)
- ZNHIT3 (zinc finger HIT-type containing 3)
- ZNHIT6 (zinc finger HIT-type containing 6)
- ZNRF4 (zinc and ring finger 4)
- ZP2 (zona pellucida glycoprotein 2)
- ZPBP (zona pellucida binding protein)
- ZRSR2 (zinc finger CCCH-type, RNA binding motif and serine/arginine rich 2)
- ZSCAN12 (zinc finger and SCAN domain containing 12)
- ZSCAN16 (zinc finger and SCAN domain containing 16)
- ZYX (zyxin)
- ZZEF1 (zinc finger ZZ-type and EF-hand domain containing 1)

Down-regulated or lower (117):
AAGAB, ABHD5, ACAD8, ACOT13, ACTR5, ADAMTS2, ADCY2, ADGRA2, ADGRE3, ANO1, ANO10, ANO2, ANXA5, AP4S1, APAF1, APOC4, ARHGEF40, ARID1A, ARL1, ASB1, ASGR2, ATF7IP, ATP2A3, ATP5MJ, ATP5PB,
ATP6V1D, ATP8B4, BRCA2, CADM4, CALML5, CALR, CAMK2G, CCL22, CCZ1, CD320, CDC16, CDH18, CEP85, CES2, CHD3, CHL1, CINP, CLTCL1, CNIH1, CNOT4, COL10A1, COL2A1, COL4A6, COL5A1, CREBBP,
CSGALNACT2, CTAG2, DAG1, DDX27, DEGS1, DKC1, DNAJC1, DSCC1, EED, EEF1A1, EGFL6, EGFR, ELMO1, ESRRA, ETF1, EXOSC2, FERMT2, FLJ11292, FOLH1, FOXN2, FRAT1, FRAT2, FRMPD4, FUBP1, FXYD3,
GABRG2, GADD45A, GFI1B, GMIP, GNAS, GPATCH3, GUCY1A2, H2AC8, HADHA, HAMP, HLF, HLTF, HMG20B, HROB, HSPH1, HTRA2, IKBKE, KIFBP, LAMA3, MAN2B1, MAPKAPK5, MELK, NENF, NGRN, NR3C2,
OXCT1, PCM1, PMAIP1, PRUNE1, PSG6, PSME2, PTPRC, RAB27A, RNMT, RPN1, SLC35F6, ST6GALNAC2, STAT5B, TFDP1, TIMM17B, TIMM9, ZC2HC1C
